CPC007 HA1E 24H-BRD-K88198340-10.0
Homo sapiens, Enrichr library LINCS L1000 Chem Pert

Set type: genes differentially expressed after treatment with a drug or compound
Resource: https://clue.io/

Up-regulated or higher (76):
ABAT ABCA1 AHNAK AK2 ALDH3A1 ANKMY1 ANKRA2 ANKRD12 APOB APOE ARID1A BAX BDH2 BNC2 CA4 CBFB CBL CCDC22 CCNO CCR9 CD40 CD81 CDC40 CDH10 CGGBP1
CLN3 CTF1 CXCR1 DAZAP2 ECHDC1 EDRF1 EIF1B ELAVL1 EP300 ERBB3 FAM149B1 FGF5 FHL1 FUT1 GAA GPRASP3 HDAC6 HEG1 HGD HLA-DMA HOXA11 HRC HSD17B11 IMPG1 INVS
KIAA0753 KYAT3 LINC01565 LOC440434 MAPKAPK5-AS1 MRPL15 NR0B2 PMAIP1 PMM2 POLD4 PRPF18 PTK2B RNF34 RNH1 RPS6KA1 SH3BP5 SMC1A SNHG20 SYNGR3 TJAP1 TRAPPC11 UMPS UTP25 VIPAS39 WASHC3
XK

Down-regulated or lower (129):
ABCE1, ACOX1, ADCK2, ADH5, ADRA2B, AKT1, ANAPC5, AOX1, APBB2, APMAP, APOE, APOOL, ARHGAP28, ARID5B, ASGR2, ASPN, ATP6V0A2, ATP6V0E1, ATXN10, ATXN2L, AURKA, CA12, CALM1, CBFA2T2, CCDC91,
CCDC93, CCL18, CCNC, CD24, CD8B, CDC14B, CDK16, CDKN2D, CELF2, CETN2, CHML, CMKLR1, COX7A2, CREBBP, DAZAP1, DCAF11, DDX49, DHRS2, DHRS7, DPF2, DPT, DSCR4, DYRK2, ENPP1, EPHA3,
EPM2A, EPRS1, ETF1, FAIM, FAM182B, FNDC3B, FNDC4, GM2A, GMNN, GPLD1, GTF2E2, H2BC5, HAUS7, HUNK, HUS1, IDH3G, IL1R1, IL22RA1, IPO5, ITGA5, ITGA6, KATNA1, KCND3, KCNK5, KCTD5,
KIAA0509, KXD1, L1TD1, LHCGR, LOXL3, MAPKAPK2, MNAT1, MYO10, NAV2, NDUFAF5, NOP14-AS1, NOTCH1, NPAS2, NPEPL1, NPHP4, NQO2, NRIP3, NRP1, NUP133, NUS1P3, OPLAH, P2RY2, PGGT1B, PPFIBP2, PPIA,
PPID, PREPL, PSMD9, PSMG1, PTPN13, RAB27A, RADX, RAP1GAP, RECK, REEP4, RPA1, RREB1, SLC25A16, SLC35F2, SPAG7, SUGCT, SYT11, TAF6, TAX1BP1, THAP11, TIPARP, TMED10, TP53BP1, TSPAN3, UBE2J1,
WASF3, XBP1, ZNF768, ZNF821
